# CYP2D6

Organism: Homo sapiens
Source: Harmonizome dataset CM4AI KOLF21J CRISPRi Gene Perturbation Atlas
Set type: gene perturbation
Association: gene-gene perturbation associations by differential expression of gene A following perturbation of gene B
Measurement: gene expression by RNA-seq

cytochrome P450, family 2, subfamily D, polypeptide 6. This gene encodes a member of the cytochrome P450 superfamily of enzymes. The cytochrome P450 proteins are monooxygenases which catalyze many reactions involved in drug metabolism and synthesis of cholesterol, steroids and other lipids. This protein localizes to the endoplasmic reticulum and is known to metabolize as many as 25% of commonly prescribed drugs. Its substrates include antidepressants, antipsychotics, analgesics and antitussives, beta adrenergic blocking agents, antiarrythmics and antiemetics. The gene is highly polymorphic in the human population; certain alleles result in the poor metabolizer phenotype, characterized by a decreased ability to metabolize the enzyme's substrates. Some individuals with the poor metabolizer phenotype have no functional protein since they carry 2 null alleles whereas in other individuals the gene is absent. This gene can vary in copy number and individuals with the ultrarapid metabolizer phenotype can have 3 or more active copies of the gene. Alternatively spliced transcript variants encoding different isoforms have been found for this gene. [provided by RefSeq, Jul 2014] (NCBI Entrez Gene Database, 1565)

Increased expression (235):
GATM, CDH26, RUNX3, PABPC1L2B, LEP, ERVW-1, YIPF7, CCDC121, FGD2, SLC2A2, CYP3A43, PDE7B, DRD3, DNASE1L2, ST6GALNAC2, GPR149, FNDC8, UPK1A, RORC, GOLGA8R, FABP12, GOLGA8N, TEX46, SERPINB3, SPAAR,
COLEC10, OR4F17, PDE6A, ANKRD22, ZNF285, HTR5A, PRB4, COL20A1, OR2A25, RPL41, HHEX, POMC, MYO7B, SRSF3, NAPSA, CD300LG, NKX2-2, SCGB3A1, AKR1C4, SSTR3, C19orf67, BRINP2, KAT7, TRAT1, NRROS,
GNAT3, TDRD9, KHDC3L, GNG13, SSTR5, KMT2B, ARMC6, NXF2, GFRA3, SCGB2B2, CRISP2, KCNJ1, DSG3, PRKAB2, EPHX4, C6orf58, CEP295NL, COL15A1, COXFA4L3, AVPR1A, SPI1, PDF, PLCZ1, C20orf202, VDAC3,
VASP, ASB9, TTR, C10orf53, KYAT1, CCDC9B, ALPG, SPATA31F3, SPMIP7, ZC3H11C, SPEGNB, LITAFD, DEFB109B, H4C15, DNAAF6, BNIP5, MINAR2, TSPAN1, CNOT11, HTR3B, APOBEC4, SH3TC2, SLC9D1, MIA, MYH13,
AWAT1, LIX1, C3orf80, DAO, TEX101, SLC9A3, CFAP45, CCR8, GATA3, OR7D2, CSAG2, LTB, PCDHGC4, ASZ1, TAS1R1, STARD6, ALG10B, GSC, PTPRC, DMTN, IFI44, RTBDN, MAP3K19, KIAA1328, TDRD15,
CDH19, BAHCC1, LMOD2, MUC13, CSTA, BRDT, LCN6, TOPAZ1, SMYD1, PLA2G4E, LRRC32, PYHIN1, MBOAT4, SLC6A12, KRT3, KCNK9, VWA3B, IL19, KISS1, NCR3, MOBP, LGALS12, KCNA2, CNGB1, TEX29,
EVI2A, GOLGA8M, MZB1, PRSS33, DLX5, CRHBP, KLK15, KLK5, ASTL, HK3, HLA-DQA1, SLCO2B1, VSTM1, TF, DMRT1, PHOX2A, TMIGD3, GNRHR, PODN, NFE2, AREG, IRX4, LPA, AFG2B, MYOZ2,
CEACAM21, TAS2R46, BTBD16, ACSM2B, VSX1, TAS2R19, CORO6, CYP27B1, EVPL, STEAP4, TMEM132C, SLC10A6, TPRX1, AMDHD1, ADRA1B, ABCD2, DBX2, SLC51B, OR56B1, TRPM2, LAMP3, SUN3, OR5V1, SLITRK2, SLITRK6,
SLX1A, ACKR2, ASB12, PCSK5, SYNJ2, TMC2, AAGAB, EFCAB9, PPP4R2, FGD1, NAALAD2, DNAAF9, AHI1, NELFA, POLH, KLHL27, PPARG, SPTBN2, CFAP44, FAM91A1, SDCCAG8, TM4SF18, GMIP, KCTD15, BMS1,
LCORL, PLSCR1, ZMAT1, INTS6L, CEP57, MORC3, VPS13A, ARHGAP17, PCBP4, CSKMT

Decreased expression (120):
- POLA2 (DNA polymerase alpha 2, accessory subunit)
- TM6SF2 (transmembrane 6 superfamily member 2)
- ABTB1 (ankyrin repeat and BTB domain containing 1)
- KCNAB1 (potassium voltage-gated channel subfamily A regulatory beta subunit 1)
- NFKB1 (nuclear factor kappa B subunit 1)
- ARMCX6 (armadillo repeat containing X-linked 6)
- NHLH1 (nescient helix-loop-helix 1)
- IRX3 (iroquois homeobox 3)
- ID4 (inhibitor of DNA binding 4)
- TMEM79 (transmembrane protein 79)
- CRIP1 (cysteine rich protein 1)
- MUC6 (mucin 6, oligomeric mucus/gel-forming (gene/pseudogene))
- DLL4 (delta like canonical Notch ligand 4)
- TNFRSF6B (TNF receptor superfamily member 6b)
- SACK1D (scaffolding CK1 anchoring protein D)
- FAM167B (family with sequence similarity 167 member B)
- ADAMTS15 (ADAM metallopeptidase with thrombospondin type 1 motif 15)
- DPEP1 (dipeptidase 1)
- SERPINF2 (serpin family F member 2)
- SCARB1 (scavenger receptor class B member 1)
- ARRDC3 (arrestin domain containing 3)
- UBP1 (upstream binding protein 1)
- UCP3 (uncoupling protein 3)
- GPR162 (G protein-coupled receptor 162)
- TUBB1 (tubulin beta 1 class VI)
- DIO3 (iodothyronine deiodinase 3)
- POLA1 (DNA polymerase alpha 1, catalytic subunit)
- SPOCK2 (SPARC (osteonectin), cwcv and kazal like domains proteoglycan 2)
- CCR9 (C-C motif chemokine receptor 9)
- PGLYRP1 (peptidoglycan recognition protein 1)
- SPAG4 (sperm associated antigen 4)
- STMN3 (stathmin 3)
- ALX1 (ALX homeobox 1)
- CD2AP (CD2 associated protein)
- CPS1 (carbamoyl-phosphate synthase 1)
- ATRN (attractin)
- NYNRIN (NYN domain and retroviral integrase containing)
- MIS18BP1 (MIS18 binding protein 1)
- IL11RA (interleukin 11 receptor subunit alpha)
- KLHL34 (kelch like family member 34)
- RNPEPL1 (arginyl aminopeptidase like 1)
- ATP6AP1 (ATPase H+ transporting accessory protein 1)
- LY6K (lymphocyte antigen 6 family member K)
- TFPI (tissue factor pathway inhibitor)
- RTF1 (RTF1 homolog, Paf1/RNA polymerase II complex component)
- C1QTNF7 (C1q and TNF related 7)
- NRDC (nardilysin convertase)
- SPON2 (spondin 2)
- SLTM (SAFB like transcription modulator)
- SYNPO2 (synaptopodin 2)
- DCPS (decapping enzyme, scavenger)
- MAML2 (mastermind like transcriptional coactivator 2)
- BEAN1 (brain expressed associated with NEDD4 1)
- NGB (neuroglobin)
- FAM219B (family with sequence similarity 219 member B)
- RPA2 (replication protein A2)
- GGPS1 (geranylgeranyl diphosphate synthase 1)
- FBXO43 (F-box protein 43)
- FADD (Fas associated via death domain)
- UBE2G2 (ubiquitin conjugating enzyme E2 G2)
- SC5D (sterol-C5-desaturase)
- TMEM208 (transmembrane protein 208)
- TMEM61 (transmembrane protein 61)
- DGCR8 (DGCR8 microprocessor complex subunit)
- NLRP6 (NLR family pyrin domain containing 6)
- QRFP (pyroglutamylated RFamide peptide)
- FCER1G (Fc epsilon receptor Ig)
- AZU1 (azurocidin 1)
- HSPD1 (heat shock protein family D (Hsp60) member 1)
- DNAH2 (dynein axonemal heavy chain 2)
- CD8B (CD8 subunit beta)
- POTEF (POTE ankyrin domain family member F)
- PNLDC1 (PARN like ribonuclease domain containing exonuclease 1)
- LRRC24 (leucine rich repeat containing 24)
- MEIS2 (Meis homeobox 2)
- SLC25A29 (solute carrier family 25 member 29)
- CIMAP3 (ciliary microtubule associated protein 3)
- PXDNL (peroxidasin like)
- PRMT1 (protein arginine methyltransferase 1)
- WASL (WASP like actin nucleation promoting factor)
- IDH2 (isocitrate dehydrogenase (NADP(+)) 2)
- NOC2L (NOC2 like nucleolar associated transcriptional repressor)
- STK33 (serine/threonine kinase 33)
- FAM13C (family with sequence similarity 13 member C)
- SPTSSA (serine palmitoyltransferase small subunit A)
- ZNF267 (zinc finger protein 267)
- NUDC (nuclear distribution C, dynein complex regulator)
- ZNF160 (zinc finger protein 160)
- ADO (2-aminoethanethiol dioxygenase)
- TK1 (thymidine kinase 1)
- CCDC12 (coiled-coil domain containing 12)
- CMTM8 (CKLF like MARVEL transmembrane domain containing 8)
- PDHX (pyruvate dehydrogenase complex component X)
- COX18 (cytochrome c oxidase assembly factor COX18)
- CFAP70 (cilia and flagella associated protein 70)
- FLACC1 (flagellum associated containing coiled-coil domains 1)
- NCAPD3 (non-SMC condensin II complex subunit D3)
- IL20RA (interleukin 20 receptor subunit alpha)
- SYNGAP1 (synaptic Ras GTPase activating protein 1)
- TP53BP2 (tumor protein p53 binding protein 2)
- TMEM144 (transmembrane protein 144)
- MARCHF3 (membrane associated ring-CH-type finger 3)
- ELK4 (ETS transcription factor ELK4)
- TARDBP (TAR DNA binding protein)
- SCAPER (S-phase cyclin A associated protein in the ER)
- NKAIN1 (sodium/potassium transporting ATPase interacting 1)
- GPT2 (glutamic--pyruvic transaminase 2)
- RPL21 (ribosomal protein L21)
- PTGES (prostaglandin E synthase)
- LDLRAD3 (low density lipoprotein receptor class A domain containing 3)
- NXPH2 (neurexophilin 2)
- SCAMP3 (secretory carrier membrane protein 3)
- OTUD6B (OTU deubiquitinase 6B)
- PLXDC2 (plexin domain containing 2)
- HIBCH (3-hydroxyisobutyryl-CoA hydrolase)
- PHETA1 (PH domain containing endocytic trafficking adaptor 1)
- TP53BP1 (tumor protein p53 binding protein 1)
- ROR1 (ROR family WNT receptor 1)
- ZNF586 (zinc finger protein 586)
- CDT1 (chromatin licensing and DNA replication factor 1)
